CRCGN017_MCF10A.WT.HP_24H:H09
Homo sapiens, Harmonizome dataset Carcinogenome Chemical Perturbation Carcinogenicity Signatures

p-rosaniline.hcl 11.22 um perturbation at 24 h in MCF10A.WT.HP (Carcinogenome)

Set type: small molecule perturbation
Association: gene-small molecule perturbation associations by differential expression of gene following small molecule perturbation
Measurement: gene expression by L1000 assay

Increased expression (617):
AARS1, WIF1, MTHFD2, PTGS2, GFPT1, GLRX, DDX10, LOC128125814, TXNRD1, CXCL2, SLC3A2, HMOX1, SLC7A11, SLC1A4, PSAT1, ARHGEF2, PYCR1, CCNA1, FYN, VSIG2, CHIC2, STX1A, AGR2, GRB10, CARS1,
PCK2, POLD4, PHGDH, CNRIP1, XPOT, TCFL5, GARS1, SNAP25, ATF4, TBPL1, HBB, NUCB2, EDEM1, AXIN1, HBA1, SHMT2, YARS1, IFRD1, FHL2, TRIB3, CASK, SQSTM1, MARS1, HMGCL, CEBPG,
SARS1, DNAJB9, TES, PMAIP1, ZFAND1, INHBE, ETNPPL, ANKRA2, SERPINE1, ATF6, TGIF1, IL1A, GATA2, CHAC1, HAX1, ALAS1, EGR1, CTNNA2, CGRRF1, UFM1, LARP6, STC2, MAP1B, HDAC4, HERPUD1,
CDPF1, AZIN2, OXSR1, IFT88, EZH2, INPP1, IER3, CYP4F11, GRIA2, GOLT1A, UPP1, CTSL, H1-0, KRCC1, TMEM59, NIT1, ADGRG1, TARS1, LYPLA1-TCEA1, ODR4, RAB3GAP1, OLAH, SLC1A5, NARS1, ASNS,
SLC35A1, HIVEP2, MANF, EPHA4, RGS7, DGKD, LYRM1, MNAT1, TSC22D1, CSGALNACT2, SKAP1, GTPBP2, UAP1, NGLY1, CXCL3, EPRS1, SPECC1L, NLRP4, SETD5, ACAA1, CCDC92, OLFML2B, COLGALT2, FAM169A, PFDN2,
LOC102724560, SPTAN1, KIZ, KCTD5, TBC1D31, DUS4L, ANO1, CHMP4B, APLNR, CABYR, PYGB, IQCB1, TRIB1, KCMF1, TRIP12, COG5, NRBF2, CAPRIN2, SNX6, PHLPP1, WIPI1, ATF3, NTRK2, WARS1, KIFAP3,
DNAJC12, CLIC4, DNAJB2, NMNAT2, CCT6B, SLC12A5, IFT20, TALDO1, CALB1, AGTPBP1, MTO1, KIF3B, GABRB1, UGDH, FOSL1, HSPA5, VOPP1, VAMP4, RELB, LPAR4, CTAGE8, CSRNP2, SLC39A14, BAMBI, HYOU1,
CLDND1, SH2D2A, P2RX4, SCRG1, AMPH, DNAAF11, TRIP4, NAMPT, SCRN1, MAP2K5, COMP, HBEGF, USO1, TM9SF3, ZBTB38, CAMTA2, SYT1, ABHD4, GID4, ARMCX6, TFB1M, ACOT13, SLC30A1, PCSK1, INTS6,
TXNL4B, PPARG, KATNA1, DDX25, NFKBIB, GABRA1, NOSIP, RAD50, TIPARP, STYXL1, TRAF1, MBD5, PSD3, FBN2, FNDC4, ZBTB32, SIL1, ULBP1, NIBAN1, SDC4, G0S2, HSPA13, TAX1BP1, CYB5R2, SLC6A9,
KDM4D, DCAF17, PJA2, BDNF, FICD, RIOK2, BCL2L2, ITCH, FAM114A1, FKBP11, GSTZ1, P4HA2, CREB5, IBTK, SEMA3A, TTLL7, CAMLG, DDX43, ARFGAP3, CCPG1, HIVEP1, DECR1, MAN2A1, TSGA10, ANKRD7,
TCTN1, FNDC3A, SLC17A7, RAB11FIP2, CDK8, NRCAM, SV2B, MAP1LC3B, POPDC3, NNMT, SERPINI1, PPP2R5E, BRAF, KCNN3, HSPBAP1, EIF4A2, ZNF516, GRIN2C, SLC67A1, APMAP, CNTN1, ARID3A, JTB, AMZ2, NPC1,
NUPR1, TMEM242, PIP5K1B, ZNF23, ATXN1, CYP4F3, CEP63, IST1, AVL9, TPD52L2, TNIK, CFAP73, AKTIP, LETMD1, ATP2B1, CFHR5, PIPOX, TMEM94, METTL18, ABCB6, PEX19, STAG3, LIF, NAP1L2, CDKN1B,
POT1, ACVR1, PRM2, CDK17, LPGAT1, NFE2L1, RABGEF1, ZCCHC8, APOLD1, NPY5R, F9, BSN, PSPH, EIF4G3, PSPC1, ZMYM2, SLC38A1, CXCL8, LRP10, GCC1, VPS45, SERPINA3, CRELD1, STEAP1, AATF,
LIMA1, LRCH1, LOXL1, CST4, PPCDC, UPF3A, NGRN, ZCWPW1, RAD17, IL21R, EFCAB6, CCDC15, WFS1, CEP57, LECT2, HSD17B3, RNF24, PPM1A, DNAJC10, CERK, ISG20, CEP290, EFL1, TPBG, TMEM47,
PYROXD1, LDHAL6B, ACRV1, FOS, SERPINA10, NFIL3, COL5A2, STRA6, RCBTB1, ARMCX3, MSX2, ASAP2, HMGCS2, STX8, ADGRE5, ZNF518A, PIGV, AKR1C4, RPS6KA2, CTNND2, HKDC1, IER2, TREM1, KLHDC2, ARL4D,
GOLGA3, HDLBP, TCF12, SECISBP2, SUPT3H, SLC20A2, ATXN2, STAP2, NCOA3, ZNF365, TBX21, C4A, STX18, TESMIN, RBKS, ECH1, SLC33A1, FBXW4, IL26, ECI1, EGR3, SCFD1, GCLM, MTHFD2L, METRN,
FLOT1, PDE1A, ANAPC10, WDR19, SMAD2, ATG2B, EIF1AY, TMEM156, SMARCAL1, YIPF4, CDK5RAP2, RNF103, HGD, AGA, SLC6A1, PTPRD, RAB32, PIGK, CST1, NMRK1, IGFBP1, TMEM265, SCN1A, DYNC1LI2, CDH18,
GK, TDO2, THYN1, HPCAL4, MCF2L, GRM3, MYH9, EPS8, GAA, CCS, DDIT4, UGT2B10, ABCG1, MTRF1, HABP4, NCK2, PEDS1, RIPK2, AHSP, CTPS2, CD99, TMEM260, DYNC1H1, ADAP1, ARCN1,
IDUA, STON1-GTF2A1L, LCMT1, HTR2A, COL15A1, ARFGEF2, ADGRL3, AKAP3, KMT5B, HINT1, DNAJB4, TRIO, IL1RAPL1, IGF2R, SYNE3, CFHR3, MKKS, CCDC90B, GOLGB1, NSG2, FOXO4, GALE, CARTPT, IL1B, ZDHHC14,
SORL1, PRKRA, USP6NL, CBX4, SLCO1B3, IL17RB, DNM3, VSNL1, F13B, ADH1A, TNFRSF12A, REXO5, STX5, FBXO11, DYNLT3, SLC25A20, RND1, AKR1D1, OS9, DNASE2B, KLHDC4, F5, MID1IP1, HADHB, PRMT8,
ZNF281, DNAL4, GMPPA, TMEM106B, MAGED2, ARL8B, MEX3C, RWDD2A, AQP4, B4GALT4, FIP1L1, ACTMAP, SNX16, TNKS, TERF2IP, GRK4, ARHGAP5, SLCO1C1, TRIM8, SRPK2, SIRT5, ST8SIA1, SLC50A1, CHI3L2, CA6,
PROSER1, TMBIM1, GCC2, NT5E, ITGAV, MS4A5, TEX14, ETHE1, NLGN1, SHC1, SLC35B1, ZNF419, KBTBD2, LCK, TBC1D19, GABARAPL1, RAB13, LOC127933115, RBCK1, NFE2L2, SULF1, HHIPL2, RAPSN, LIN7A, WHRN,
SCG3, DLGAP3, MBL2, CAPN6, UNC5B, CTSW, RAB23, TSPAN7, KDM5D, NBPF3, PKP4, CD80, IL6, SMG5, CREM, ATP6V1G2, NUP58, AOX1, CST7, DGKG, PLPP2, CDCP1, ZBTB18, DST, TRIL,
CST2, CSF2, ANXA1, MKLN1, COX7A2L, NR0B1, LGI1, MAFG, BCAS4, NR1H3, FAH, ADH6, RNF113A, RALA, SERP1, OMG, TJP1, PHF7, MMAB, MLPH, DKKL1, KDM7A, BBX, MAT1A, AURKC,
FGF13, BBC3, DKK1, FHIT, SNCB, MMP24-AS1-EDEM2, RNF114, PAPPA2, AFM, NRDC, CLIP1, MINAR1, PROZ, C6orf89, MSH5, SNAP91, CYP2C8

Decreased expression (595):
OAT, PCNA, MSMO1, SGK1, TUBB6, MCM3, POLE2, HOXA5, KRT14, ELAC2, NSDHL, ADI1, INSIG1, HMGCS1, HMGCR, NT5DC2, TLCD3A, HMG20B, STMN1, HSD17B11, TMEM109, TSPAN4, CDC20, FEN1, CRYZ,
MCM6, ALDH7A1, ZDHHC6, DCK, RGS2, TMEM50A, SLC2A6, SRSF2, CLTB, PARP1, SH3D19, UQCR10, CLN3, PSMB8, HSPA8, NUP85, MCM5, GINS3, DUOX1, GTF3C2, JPT2, SUV39H1, AKAP8, MT2A, TRAP1,
PSRC1, POLE3, MYBL2, PRPF4, KIF20A, COX16, GINS2, IDI1, COMMD9, HSPB1, SMNDC1, LAPTM4B, FABP5, BAG3, TRIP13, CHAF1A, MICA, MCM10, TAX1BP3, COG7, CDK2, ALDOC, TMEM160, IDH3G, MCM4,
ATP13A1, MRPS2, SESN1, NUP93, MCMBP, HOXA4, DEF8, HSPA1A, YJU2, FAM32A, POLR2L, ASF1B, MCM7, POLD1, SNRNP25, MAPKAPK3, PRKAR2B, YME1L1, DNMT1, TCERG1, EXOSC4, NAGPA, PFAS, TCTA, FGFBP1,
LCMT2, DCTN5, NOP16, CHORDC1, UNG, QRICH1, NASP, DHFR, WDR77, AMDHD2, TMEM51, CD320, C1QBP, DHCR24, PGAM4, MCOLN1, BZW2, TIMM10B, TARBP1, CDK1, SHPK, NDUFS3, LRP3, BICD2, B4GAT1,
NUSAP1, RTL8C, NLRP2B, P2RY2, HAUS7, EPHX3, ESRP2, ACP5, CD4, CIAPIN1, CCNA2, SRSF3, ADRB2, RFC3, LMNB1, PPT1, MLST8, DUSP3, SHMT1, CPNE3, CLCC1, PRR15L, UBE2G2, KIF11, HPS5,
HNRNPAB, SLC5A6, FDFT1, POLA2, GLO1, RRM1, AURKB, GYS1, DTL, DCTPP1, PCNT, SAMHD1, MAB21L4, CETN2, DNAJA1, BIRC5, BORCS8, RABL6, SQLE, POLR3K, UBAC1, CYP51A1, HS2ST1, GGA2, QPRT,
DDX39A, CCNB1, PDLIM2, FKBP5, DHCR7, UBE2C, TUBB, RRS1, RALGDS, TK1, AKT1, UBAP2L, IARS2, TMEM50B, RBM14-RBM4, UBE2G1, PUF60, NCAPD2, TSPAN6, NAA10, GGA3, MRTO4, BCL7C, CDK4, TUBA1A,
SPPL2A, PXMP4, RBMX, KRT13, TSEN34, IMPA2, ZNF207, SNRPE, KBTBD4, IVL, TMEM33, PTPN13, CCNF, SLC61A1, TMPO, NUP205, NYNRIN, CYREN, DDX19A, DEAF1, P3H4, EMP2, KRT4, SNRPA, LY6E,
PPRC1, SLC7A6, TUBA1B, PSME3, TMEM14A, TOMM6, TBC1D10C, SLURP1, EIF2S3, SNRPD3, SHROOM2, CCND3, PYCR3, BAK1, PAGR1, CIDEB, SMC1A, SRRM1, DFFB, CLN6, TOPBP1, PGK1, HACD2, PRRG4, TARDBP,
FASTKD5, OXA1L, TMEM115, USP19, PAFAH1B3, SLC25A10, ZWINT, TRMT2B, SNRNP40, BCKDK, MYBBP1A, ACLY, SLC3A1, POLA1, MGA, ZFYVE21, CSK, GDE1, PPT2, HACL2, BRCC3, FAT1, SF3B3, TOR1AIP1, MAFB,
PGRMC1, ALG12, DNASE1L1, SZRD1, RFX5, GAPVD1, DDX41, ATRIP, ALG8, TBC1D9B, HOXB2, HLA-F, GEMIN4, RANBP6, ZC3H4, RIPK4, VRK1, AGO1, CCNB2, VANGL1, AQP3, NFATC2IP, ZNF813, MRPL12, PMM2,
DHX9, CRNN, ELOVL6, BRCA1, SLC10A3, GPD1L, LYRM2, PKIA, SCAMP2, MICB, VPS26C, NOL11, HAT1, SDHB, JAG2, CCNE2, CYCS, UAP1L1, NSMCE4A, POLR1A, HMOX2, CLNS1A, VBP1, APH1A, WDR37,
TMX1, CD207, NUP62, PRMT7, H2AX, PALB2, MOB1A, OPA3, LAS1L, NUP160, CYP4B1, TMCO1, COLGALT1, TNNI2, MSH6, TUBB4B, HACD3, FUS, GINS1, PIK3R4, CCNG1, NHP2, RBM12, HNRNPR, TMEM164,
ARHGDIB, SLC25A1, UBR7, APOA4, MPDU1, SLC35C1, GTF3C4, EXOSC2, RABIF, SLC66A2, H2AC25, MSH2, LSM2, DAG1, HTD2, DHRS11, MOCS3, TUBGCP4, HSPA1B, ECD, SPINK5, GNPDA1, AHSA1, SRSF1, RTF1,
NCLN, MEIS1, MEN1, FUT2, LGR4, NAGA, ABHD11, KLHDC8A, CROT, UXT, SYPL1, TYRO3, VKORC1, PFN1, SMARCE1, KIF18B, SRRT, WNT4, QRSL1, RAB8A, TYRP1, CNNM3, DOK4, SIVA1, TRIM24,
PRODH, BID, DDX49, IL18, LY6D, CDC25A, PIK3C2B, HNRNPH2, LSM6, HERC1, DCLRE1B, MAP3K1, DSN1, PRKCD, CENPM, GFOD2, GTF2A2, RPIA, MOGS, LPL, SLC18A2, P2RY6, EFEMP1, TOMM22, FAT2,
GMNN, ASB6, ISOC1, HOXA10-HOXA9, RYK, POLR2C, THEM6, SERPINB3, GEMIN6, ELP5, GPS1, STK25, LOC124905557, RHCG, OIP5, TASL, CAPRIN1, TSPAN3, HADH, RBMS1, PAXIP1, ATAD3A, EVPL, BORCS6, KRT15,
SNRPB, TM2D3, BAZ1A, SERPINH1, HSPE1, IFITM3, DUT, RBL1, HELLS, HEXIM1, LRRC40, UBXN8, ADISSP, CDCA4, TOMM40, SNRPA1, PYDC1, RANGAP1, GALNT11, LGALS9C, NFIX, DARS2, PDZK1IP1, MFNG, DNPH1,
RPP25, TOR1AIP2, CDC23, SMPDL3A, CENPX, CCDC134, NONO, LRRC59, PRPF31, ZNF134, LSP1, DDTL, MOB3B, TMPRSS11D, EHMT2, PRCC, MRPL34, PCLAF, GNAL, LYPD3, NR1H2, CRYAB, CCDC47, COA4, TOP2A,
ZNF106, NCAPG2, TATDN2, TUSC2, RTL10, FZD2, MAP3K6, SIGMAR1, DENND2B, GET1, ZNF318, PLEKHJ1, EPS8L2, CFAP20, GET3, PGM1, NPC2, HSPA14, TGFB3, VAMP7, NOTCH1, CAAP1, SERPINB13, TUBA1C, ZW10,
MVD, PRKDC, SDHD, EGLN1, SLC25A5, RNF138, NUBP2, TRA2B, CAV1, MAF, RUSC1, THAP11, BNC2, PPM1G, GPR143, PUDP, MRPS34, CHERP, NOP10, S100A8, HLA-B, AP5M1, ICMT, MPHOSPH10, SON,
DHRS1, MIS18A, MITF, YARS2, DHX15, PRP4K, ASH2L, ZNF324, GJD3, TSPYL4, MAP3K11, SLC43A3, QARS1, CBR1, ZMYM3, MOGAT2, RIC8A, ADPGK, RPS6KA4, MVP, LMBR1, SHQ1, RFC2, DCAF16, FMNL3,
GTF2F1, HCFC1R1, SNRPD2, WDR3, NCAPD3, VDAC3, POLR2K, NPR2, TRIM22, PMPCA, XRCC6, SCGB1D1, NUDT1, TENM4, RRP1B, TYMS, GPAA1, SREBF2, MGAT4B, GLOD4
